DDB1
Homo sapiens, Harmonizome dataset CM4AI KOLF21J CRISPRi Gene Perturbation Atlas

damage-specific DNA binding protein 1, 127kDa. The protein encoded by this gene is the large subunit (p127) of the heterodimeric DNA damage-binding (DDB) complex while another protein (p48) forms the small subunit. This protein complex functions in nucleotide-excision repair and binds to DNA following UV damage. Defective activity of this complex causes the repair defect in patients with xeroderma pigmentosum complementation group E (XPE) - an autosomal recessive disorder characterized by photosensitivity and early onset of carcinomas. However, it remains for mutation analysis to demonstrate whether the defect in XPE patients is in this gene or the gene encoding the small subunit. In addition, Best vitelliform mascular dystrophy is mapped to the same region as this gene on 11q, but no sequence alternations of this gene are demonstrated in Best disease patients. The protein encoded by this gene also functions as an adaptor molecule for the cullin 4 (CUL4) ubiquitin E3 ligase complex by facilitating the binding of substrates to this complex and the ubiquitination of proteins. [provided by RefSeq, May 2012] (NCBI Entrez Gene Database, 1642)

Set type: gene perturbation
Association: gene-gene perturbation associations by differential expression of gene A following perturbation of gene B
Measurement: gene expression by RNA-seq

Increased expression (302):
ENPP4, OR2B6, RUNDC3B, NCF2, SYNPO2L, PCDHGB3, TRPC6, PPP1R1B, ZBTB42, CCDC60, DCDC2, CSTL1, DDR2, SMIM10L2B, TRIL, MITF, SYDE1, SOX8, PDE6G, GRHL1, FGF23, SLC5A4, TP73, VWA5B2, SERPINA11,
CELF6, SLC16A13, PPBP, PPP1R9B, CD160, OR2A42, COL16A1, C6orf58, COPZ2, LRRC63, C1R, PTCD1, MMP20, MPZ, BMP6, CEP126, ASNS, SPTB, ANG, LHX6, RNASE6, PCDHGA12, DPPA3, MROH6, TCL1B,
NT5DC3, ASB14, PHKG1, MORN3, FCRL5, GPR20, PECAM1, UBE2U, CA4, LCN10, RGPD4, OXCT2, CD68, WAS, BTN3A1, SLC60A1, RHCE, GSG1L, PLCZ1, TMPRSS7, NBPF14, SMTNL1, ATP4A, LEKR1, PRDM7,
CNGA4, PMP22, CCDC102A, GPR87, PABPC1L2A, RIC3, PLN, SLC67A1, TMSB15C, LOC107985101, DUSP13B, LOC122526780, RAMACL, DYNLT5, ZNF723, MPIG6B, SPACDR, MINAR2, EIPR1, GBP4, MAN2C1, STARD6, RBM46, OR5H6, RS1,
NCAN, CPNE6, ST8SIA3, VPS4B, SMPDL3A, CES3, GUCA1B, CCDC144A, MBNL3, FER1L6, FOXL2, GJA4, PCDHA6, ACHE, RGS22, RRBP1, ADGRB2, C1QTNF7, CFAP43, SLC9A9, SH3TC2, SCIMP, CYP11A1, ACMSD, BIK,
LCAT, IRF9, TNFSF13B, COL7A1, CMTM2, POLR3K, TRIM55, TRIM58, CAGE1, LIMCH1, C19orf44, LYL1, SEC14L4, FOS, CCDC73, CNGB3, SLC45A4, TAS2R50, DSC3, DCLK3, PAG1, TBPL2, NCR3LG1, STAB1, DPEP3,
CCL27, CCL28, ARHGAP20, DYDC1, POF1B, CXCR2, CCDC74B, C8orf89, SLC31A2, IGF1, ESPNL, NR1D1, ABI3, TM4SF19, PGLS, SAFB, PLA2G5, TTC24, SNAP91, PSMB9, BTG4, GCNT7, OPTC, NPTXR, LOXHD1,
SPATA9, CHRNA6, AMH, AGAP9, DLX2, NT5C1A, PENK, CTSF, SLC38A3, FLRT3, CCNI2, CALY, GALNTL5, ALDH1L1, ARL6IP6, PPP1R3A, ADAM21, PFAS, MMP10, PXT1, JPH2, SCTR, NUTM2D, JUN, SLC5A5,
TMEM86A, ZNF737, PTCRA, LRRC38, CLPSL1, ST18, RERGL, PATE2, MAEL, IRX3, AZIN2, MAPK12, POLR1B, NRG4, ENDOD1, MAP4K1, EYA2, ACSM1, C3orf49, LPAR6, TSKS, KIF19, CACNG3, ADIRF, CEP162,
USP48, TAF2, LCOR, FRMPD4, MSN, PIGC, SYNPO2, DGCR2, RNF208, CRYL1, CPLX2, ZMAT3, ASTN2, ZFYVE27, KIF3A, ZNF589, LGMN, SERPINE2, FDX2, RNF144B, SPCS2, FGF19, SSR1, ZNF202, RNF149,
ACAT2, LMCD1, CCDC50, TRIM65, E2F3, IL1RAP, FEZ2, RCAN2, HERPUD1, PLEKHG2, ERF, ARHGAP17, MRPL24, NECTIN3, CORO1B, TRMT10C, L3MBTL2, CELF5, VAMP7, MYO18B, BBS5, AGBL1, IGSF3, CNRIP1, TSBP1,
ANKDD1B, GOLGA6B, GPR3, SUSD5, SCUBE3, CACNG7, H1-2, TMEM101, MTARC1, CABLES2, UBE2L3, WIPI2, C1QL1, PRLR, BARD1, IL20RB, CLIC2, SEL1L2, HHIPL1, SIX4, TBC1D15, OSBPL7, SPOUT1, MAGOH, CCDC124,
DDB2, PLEKHO2

Decreased expression (190):
B4GALT5, ARHGAP18, ABHD16A, CEP43, COPS9, ELMO2, SIGIRR, BORCS7, TYW2, EEF2K, COG6, PIK3AP1, ZNHIT2, ALDOA, SERTAD2, SMAD2, DLL3, ERRFI1, TBC1D10B, CACNG5, ANKRD35, RAB5IF, ZBTB9, EAF1, ATG2A,
PJVK, SPAG17, TPP1, RAVER1, LRFN4, SLC19A3, MEGF9, DHRS13, NCKAP5, METTL4, ZNF18, TMCO4, CARF, PLPPR3, TRAIP, CAMKV, RIT2, TMEM268, GNA14, IFT38, AIRIM, ITGA3, TMEM94, ZBTB41, CEP41,
CLCN4, TMEM165, MSI2, CKS1B, ZNF646, ZNF610, TMOD2, GSTM4, COA7, TRHDE, PTGES3, TOP1, SKIL, GORASP2, ALYREF, RBM14, FKBP4, CENPI, MED31, SEMA5B, GAMT, MECR, TMEM167B, UBE2T, MAP3K10,
GTF2E2, MCM3, PNKP, WDR62, DNM1L, ARHGEF26, C9orf153, COL5A3, ZNF550, LIPE, TPRA1, RPS6KL1, ADHFE1, PDE10A, L1TD1, SHCBP1, ODAD3, TMEM220, NOTCH2NLC, RPL26, ARSG, SCN9A, NDUFV3, PYGB, PPP1R14A,
MFSD12, ANO6, GMEB2, DUSP16, EXOSC2, MAP3K21, GPBP1, NF2, MRPL17, ZNF148, CDC14A, CDIPT, KLRG2, ROR1, RNF166, MANBA, JTB, MLLT3, FAM78A, HLA-DRA, NR1I2, COMMD8, H2BC4, NAA80, ZPR1,
DPP7, KCNQ4, XKR5, TNNC2, PNLIPRP2, AASDHPPT, FAM13C, ZNF70, TOMM70, UBXN6, NEURL1, IRF6, ADRA2B, JAKMIP3, DCLK2, DXO, CCDC159, CAV2, SMNDC1, ITLN2, PNMT, USP30, SYTL5, PLEKHH3, RPL7,
KLHL42, ENO3, FBXO17, WNT3, MTM1, SPRYD3, PLD6, KBTBD3, RASL11A, P2RY12, FRAT1, TDRD12, TTC32, OPN1SW, ZNF408, CLDND2, PLSCR4, NFKBIL1, HEXIM1, TNNT2, NXPH2, RXFP1, ENPP6, TMPRSS11E, IL1RAPL2,
TJP3, TNS3, MOGAT1, APLP1, SSPN, PGM2L1, PDE8A, VENTX, HFM1, ATP2A1, TSFM, KLHL28, FOXL2NB, PTPRN, RPS12
